CPC018 HT29 6H-am580-10.0
Homo sapiens, Enrichr library LINCS L1000 Chem Pert

Set type: genes differentially expressed after treatment with a drug or compound
Resource: https://clue.io/

Up-regulated or higher (16):
AAK1, ABHD5, ADRB3, ARL4C, CALM1, CCL18, DENR, EIF1AX, PLCB3, SKIC2, SPAG7, TMCO1, TP53BP1, TRIM13, ZNF821, ZNF83

Down-regulated or lower (5):
- UBR7 (ubiquitin protein ligase E3 component n-recognin 7)
- AMDHD2 (amidohydrolase domain containing 2)
- HTR2C (5-hydroxytryptamine receptor 2C)
- HTR3A (5-hydroxytryptamine receptor 3A)
- ASRGL1 (asparaginase and isoaspartyl peptidase 1)
